Gene list: A549 MK-5108 10UM 24H
Species: Homo sapiens
Database: Enrichr library Sciplex Drug Perturbation Signatures 2025
Set type: genes differentially expressed after treatment with a drug or compound
Resource: https://jaspar.elixir.no/

Up-regulated or higher (500):
EYA4, AKAP13, MAP2K3, CYRIB, TARBP1, ZNF586, ATP2A2, AP2S1, FAF1, MRTFA, PPFIBP1, ANO6, RBM47, ERC2, PROCR, CEMIP2, NRG1, VPS41, LAMC1, WIPF2, KIAA1671, PLS3, ZZZ3, EPB41L4A, MAML3,
SLC25A17, MGA, DKK1, CTTN, CEP170, UBR2, INTU, ABHD2, DST, CHURC1, DNAJA2, TSR1, RAB10, ADGRG6, ASPH, CYFIP2, BTRC, IGF2BP3, SLC38A6, SUPT5H, RPL29, SLC27A4, SLC25A5, PLPP1, PTPRJ,
FLNA, TGFBI, SHOC2, THEM4, BLZF1, EWSR1, PTP4A1, CDR2L, SEC31A, RPLP1, FER, GULP1, SF3B5, LTAP1, ATG7, SLC49A4, ANKRD28, ALDH3B1, NCBP1, EPS8L2, MYO1B, ATRX, TLE1, ITGA3, PRDX5,
TP53INP1, FGD4, GPHN, TFPI2, MDM2, CD44, NOLC1, CSGALNACT1, ZER1, WNT7B, ZC3H3, CFAP44, ITPRIPL2, HNRNPK, PAWR, MPG, SPPL3, HDGF, RNASEH1, RPS3, UBE2H, RPS9, LDHA, PSMD14, S100A4,
HEATR5A, R3HDM2, CPEB2, TRIM66, PTTG1, YTHDF2, TM9SF3, CDKL5, RIC1, MINDY2, RPL31, NDUFAF2, TBC1D5, REXO2, RNF43, VIM, TIGAR, SAR1B, PDCD11, ARHGAP18, RPLP0, ITGB4, CDPF1, MTX2, CDC42BPA,
AKR1C3, PIR, MYOF, FTL, TAMM41, GALNT15, ZMYND8, MAML2, PDGFD, GPS2, POLR2B, SMYD3, RPL3, ARMH1, CLTC, SLC35F3, IMMP2L, KYNU, SNTB2, MPRIP, UNC45A, EHD2, TM7SF3, CCNK, HIF1A,
TNS3, GTF3C1, SBNO1, LGALS3BP, CLU, GTF2A2, KIF2A, KRT18, PKM, IKBIP, BCCIP, FAT1, SEC62, DCBLD2, ATIC, PLEKHB2, RNF213, TASOR2, PPP2R5C, ATP2B1, ERLIN2, TMCO1, GALNT1, AP2B1, GCNT2,
FMN1, TNFRSF10D, HKDC1, MBNL1, MARCKS, MAGT1, POLG2, NRIP1, EIPR1, LRRFIP1, IWS1, MLKL, CMIP, PPM1D, RPS27L, SAMD5, FKBP10, ZNF594, SPATA18, SEPTIN6, PLEC, DYNC1LI1, RBM12B, TOB1, CPPED1,
SSR2, ANXA11, CEACAM6, MBD5, EIF4G1, EVI5, KRT8, SGCD, ITFG1, CAVIN1, WIPF1, BAX, ZNF37A, MAP7, RPS4X, ANKS3, SLC43A2, HSPD1, C2CD3, UCHL1, HERC2, SESN2, PHF12, TPM2, NAE1,
TMEM87B, NRCAM, ENO1, GAPDH, SRGAP1, ZMAT3, PDZD8, NAV3, MAGED1, PUM3, AGR2, EIF3H, SERP1, RTN4, S100A10, PIGM, RPS19, UBE2M, FTH1, KITLG, BASP1, DDB2, HPGD, PANK1, LUZP1,
STRN3, NR3C1, MYO1E, LEPROT, RTN4RL2, WWC1, COPA, GNL3, MANBA, DGKD, RPS11, PUF60, REV3L, CCND1, NDUFAF6, PIGF, CCDC88A, MGME1, TNFRSF10B, GLDC, ANXA2, TBC1D15, IGFBP4, S100A6, GSTP1,
AKR1B10, MRPL41, CNOT1, ENAH, PDE4B, ABTB2, PCDH9, SEMA3C, DNAJC5, COXFA4, MICU1, FNBP4, APOBEC3C, FAM204A, H3-3B, TRIM28, BRWD3, PAPPA, KHDRBS1, TNFAIP8, MTREX, MED29, RNF24, TLN1, CCND3,
SLC44A5, EBF1, EFNA5, YME1L1, CEBPZOS, LRPPRC, MED13L, PLK2, PJA2, UQCRC1, FLVCR1, TFRC, PHKB, UBASH3B, ABTB3, CSNK1A1, CLIC1, RPL27A, RHOC, MARK3, HMGXB3, WDR43, CPNE4, PPM1L, CCT2,
LSG1, OTUD5, IFT38, USP40, NPEPPS, TM4SF1, COL4A5, PIK3C2A, AFF1, PPP3CA, TMSB4X, LAMB1, TGFBR2, NHS, PSMB5, TRIO, DNM3, BLTP2, MBTPS1, FRMD5, RFX7, IGSF11, SYT1, TNFSF15, ACTN4,
SLTM, RPL18, RBCK1, ZBTB1, PTTG1IP, PHLDA3, CAP1, AMBRA1, SFMBT2, GLYAT, PRAG1, EEF2, TRIML2, FA2H, SPTBN1, PRDX4, TSEN2, LRBA, RPL37, POLH, H2AC6, DTWD2, COL4A6, HDAC8, ABCA1,
PTPRM, TPT1, FBXW8, RPS5, KATNIP, HHAT, ZNRF1, TAC4, TOMM40, FLNB, ALPK2, PNN, VWA8, IGF1R, POLR2H, RTN3, USP9X, BCL2L1, ATP6V1A, ADAMTS7, EARS2, PFKFB3, RPL5, MTDH, FBXO22,
TEAD1, ATOSA, PSMA7, TPI1, AP1S3, ITGA6, ST13, CCDC91, GRIN2B, SELENOI, NUDT5, DSCAM, GOLGB1, STAT3, HSPH1, CDC42SE2, UQCRFS1, DYNC1H1, TP53I3, SLK, MGST2, COX6C, SRP54, CALR, DYNLRB1,
ATP8B1, PLOD2, LITAF, GALNT10, CDYL, OGA, PBX1, CASK, BDNF, ACAD10, FASN, STARD3, CUEDC1, ALDH3A1, MLLT3, LRP10, SUPT20H, ASAP1, ALCAM, FGD6, RPS18, METAP2, XPC, PUM1, MTIF2,
TMEM117, KANSL1, NAP1L1, NAA25, RSF1, FAM107B, NFAT5, AREG, SRP72, COL4A3, STK32B, IL18, CRIM1, SYNE1, UBB, MSI2, UQCRH, RPL11, TAX1BP1, BZW1, SLC27A2, TNPO1, CHST11, TRNP1, EIF5AL1,
MAP1B, GPRC5A, TXNRD1, SLC35E3, MPZ, ATP5F1E, NPRL3, TKT, TNFRSF10A, RAB5A, KRT81, NCOR1, MACF1, UQCRC2, ASCC3, ABL2, ZEB1, SAR1A, ASXL2, HNF1B, ASTN2, RPTOR, TOR1AIP1, PRKCH, NEDD9

Down-regulated or lower (500):
AAGAB, AAK1, ABCC2, ABCC3, ABHD3, ABI1, ACACA, ADGRE5, ADNP, AGAP1, AGO3, AHI1, AKT3, ALDH3A2, ANAPC5, ANK3, ANKFY1, ANKIB1, ANKRD11, ANKRD17, ANXA4, AP3M1, APPBP2, ARFGAP3, ARHGAP11B,
ARHGAP17, ARHGAP26, ARHGEF28, ARID1B, ARID2, ARL15, ARMH3, ARRB1, ASH1L, ASPM, ATAD5, ATP1B1, ATP9A, ATXN1, ATXN2, ATXN7L1, B4GALT1, BARD1, BAZ1B, BCAS3, BICC1, BICD1, BIN3, BIRC6, BLM,
BRCA1, BRD3, BRIP1, C2CD5, CA12, CACNA1D, CALCOCO2, CAMK1D, CBX5, CCDC57, CCNY, CD55, CDK5RAP2, CDKAL1, CENPF, CENPK, CENPP, CEP112, CEP128, CERS6, CHCHD3, CLASP1, CLIP2, CLOCK, CLPTM1,
CLSPN, CMTM4, CNKSR3, CNOT10, CNTLN, CNTN1, CNTNAP3, CNTNAP3B, COBL, COG5, COMMD1, COP1, COQ10B, CP, CPLX2, CRACD, CST1, CSTPP1, CTBP2, CTDSPL2, CUX1, CYP24A1, CYP4F3, DAPK1, DCAF6,
DCDC2, DCP1A, DEPDC1B, DHDDS, DHRS3, DHTKD1, DIAPH1, DIAPH3, DIP2B, DIPK1A, DMXL2, DNAAF9, DNAJC16, DNM1, DNM2, DNMT1, DOCK1, DPYSL2, DROSHA, DTNB, DUSP4, DYM, DYRK1A, EHBP1, EIF2AK2,
EML4, EMP2, ENOSF1, EPN2, ETNK1, EXOC4, EXOC6B, EZH2, FAM168A, FANCA, FANCI, FBXL17, FBXO17, FBXO42, FGA, FGB, FGG, FN1, FNDC3A, FOCAD, FOSL1, FOXK2, FOXO1, FOXP1, FRMD3,
FRYL, FYCO1, GABRB3, GALM, GEN1, GGA2, GLCE, GLIS3, GMDS, GNA12, GOLM1, GON4L, GOSR1, GPAT3, GPATCH8, GPCPD1, GPRC5C, GPRIN3, GRB10, GRB14, GSR, HADHB, HDLBP, HELLS, HERC4,
HGSNAT, HIP1, HIPK2, HLCS, HM13, HNRNPA2B1, HP1BP3, HSPA5, HSPA9, IARS1, IDE, IFT43, IL6ST, IMMT, ITGAV, ITGB5, ITSN1, ITSN2, JARID2, JMJD1C, KANK1, KCMF1, KCNT2, KCTD20, KIF11,
KIF14, KIF18A, KIF18B, KIF1B, KIF4A, KLHL42, KMT2E, KNL1, KNTC1, KRT7, LARGE1, LARP4, LARP4B, LDLR, LIMS1, LIPH, LMNB1, LNPEP, LPGAT1, LRIF1, LRP6, LRP8, LTBR, LUC7L3, LURAP1L,
MACROD2, MACROH2A1, MAP3K14, MAP3K3, MAP4K3, MASTL, MCM10, MCM4, MCM8, MCU, MGAT5, MICAL3, MKI67, MLXIP, MNT, MORF4L1, MORF4L2, MPP3, MTA3, MTUS1, MUC5AC, MUC5B, MUSK, MYADM, MYO10,
MYO18A, MYO19, MYO1D, N4BP2L2, NCAPG, NCAPG2, NCOA2, NCOA7, NCOR2, NEB, NEBL, NEDD4L, NEIL3, NF1, NFATC2IP, NFIB, NFX1, NMT1, NR4A1, NSD2, NSD3, NSRP1, NTN4, NUCKS1, NUP107,
NUP153, NUP160, NUP98, NUSAP1, OPA3, OPHN1, OSBPL10, OSBPL8, OSBPL9, OSMR, P4HB, PAPSS2, PATJ, PCBD2, PCDHB16, PCNX4, PDE10A, PDE8A, PDIA5, PDXDC1, PEAK1, PEMT, PER2, PGRMC1, PHC3,
PHF20, PHGDH, PHIP, PHKA2, PIK3CB, PKP4, PLCB1, PLCB4, PLEKHA5, PLEKHA6, PM20D1, PMEPA1, PMM2, POLA1, POLK, PON2, PPFIA1, PPP6R3, PRG2, PRKCA, PRKCE, PRKDC, PRPF8, PRR14L, PRRC2B,
PSD3, PSMD5, PTGR1, PTP4A2, PTPRK, PUM2, QKI, R3HDM1, RAB1A, RABGAP1, RABGAP1L, RAD51B, RALY, RANBP17, RASAL2, RBL1, RBL2, RBM23, RBM3, RBM39, RBM4, RFWD3, RHOA, RHPN2, RIOK3,
RNASE12, RNF19A, RNF38, RPAP2, RPL28, RPLP2, RPN2, RPS29, RPS6KA3, RSBN1L, RTTN, SAE1, SBF2, SCAPER, SCMH1, SEPTIN9, SERPINA2, SESTD1, SETD5, SF3B1, SFXN5, SGMS1, SGO2, SGPP1, SHANK2,
SHMT1, SIPA1L1, SLC12A2, SLC16A3, SLC20A2, SLC22A3, SLC23A1, SLC25A13, SLC25A43, SLC38A9, SLC39A11, SLC3A2, SMC4, SMG6, SMIM14, SND1, SNRPD2, SOS2, SPAG9, SPATS2, SPECC1, SREBF2, SREK1, SRPK2, SRSF4,
SSH1, SSH2, ST3GAL3, ST6GAL2, STARD7, STIL, STIM1, STK24, SUCLG2, SUPT16H, SUZ12, SYMPK, SYNE2, TACC1, TAF15, TANK, TAOK1, TASOR, TBC1D8, TCF12, TFAP2A, THRB, THSD4, THSD7A, TJP1,
TLN2, TM4SF20, TM9SF4, TMEM245, TMEM41B, TMOD3, TMPO, TMTC3, TNPO3, TOP2A, TOP6BL, TOPBP1, TP53, TPD52L1, TPM4, TPX2, TRIM37, TRMT2B, TRPC1, TRPM7, TSPAN14, TTC28, TTC3, TUBA1B, TUBB,
TUBD1, TUBGCP5, UBA2, UBAP1, UBE2E2, UBE2K, UBE2R2, UBE3A, UBTF, UCK2, UGDH, UNC13A, UNK, USP3, USP34, USP37, VDAC2, VKORC1L1, VMP1, VPS13D, WAC, WDHD1, WDR44, WDR62, WWC2,
WWOX, WWP2, WWTR1, XBP1, XPO1, XPOT, XRCC2, YWHAE, YWHAQ, ZBTB4, ZBTB7A, ZCCHC7, ZFAND3, ZFR, ZFX, ZHX3, ZMYM2, ZMYM4, ZNF518A, ZNF609, ZNF704, ZNRF3, ZSWIM6, ZSWIM7, ZZEF1
